Organism: Mus musculus
Source: Enrichr library Gene Perturbations from GEO
Set type: genes differentially expressed after knockdown, knockout, mutation or overexpression of the named gene
Resource: http://www.ncbi.nlm.nih.gov/geo/

Up-regulated or higher (364):
Nopchap1, Gm12250, Snord33, Map3k8, Xbp1, Cmpk2, Snord95, Or5ak23, Dcaf8l, Eid3, Klhdc7a, Or8k20, Ube2l6, Lpar6, Tnfrsf1a, Saa4, Steap4, Rtp4, Hsp90aa1, Cebpb, Cox7a1, LOC637260, Gpr146, Donson, Plscr2,
Wsb1, Orm2, Orm3, Vmn1r170, Or13c7b, Lrrc8a, Kir3dl1, Arhgef26, Erlin1, Serpinb1a, Cldn14, Ca3, Slc39a14, Nfyb, Pira2, Serpinb8, Cldn2, Gcnt2, Defb44-ps, Fbf1, Zfp36, Cpne8, Aqp8, Osgin1, Or55b4,
Dnai7, 4933416I08Rik, Il1r1, Gm13629, Plk3, Socs2, Casp12, Id2, S100a8, Gimap9, Mir485, Atg14, Stat2, Tgm1, Sox9, Rpp38, Or5p61, Rnd3, Ripk1, Or8b9, Serpina3f, Niban1, Irs2, Slc41a2, Egr1,
Hyal1, Or5p80, Myh9, Tlr12, Atf3, Cyb561, Or6c76b, Fgg, Clcn7, Sla, Or8k32, Klra14-ps, Slc25a25, Mx2, Ugcg, Igfbp1, Omt2b, Pim1, Slc30a10, Tas2r107, Gan, Tle3, Fas, Irf9, Hes1,
Gadd45a, Vmn1r201, Chac1, Saa3, Slc43a1, Psg27, Fga, Ahr, Slc37a1, Lxn, Or51a6, Chlsn, Snora31, Ifnk, Plscr1, Dok2, H2-Aa, Teddm1b, Zfp268, Snora3, Zfp217, Plcxd2, Stap2, Pltp, Ptpn2,
Pim3, BC023105, Rab20, Cpeb4, Irf1, Bag3, Foxq1, Trim30d, Fndc3c1, Or7g32, Zfp867, Ier5, Spa17, Nxpe2, Snord1b, Serpina3a, Mrgprb8, 4930581F22Rik, Serpina3n, Foxs1, Inmt, Zc3h13, Gvin4, Hamp, Rtl3,
Slc45a3, Gm13363, Cyp3a16, Mir380, Pnp, Shq1, Or7g18, Rassf1, Vmn1r22, Jun, Vaultrc5, Cphx1, Zfp429, Serpina10, Cmklr2, Pramel27, Rn4.5s, Stat3, Irgm1, Wdr45b, Fgl1, Sh3yl1, Nfil3, Hspb1, Myc,
Nfkbiz, B4galt1, Il13ra1, Rnf31, Slc25a30, Paqr9, Nherf1, Hmox1, Zfp937, Prkab1, Tacc2, Tirap, Gadd45g, Ccp110, Acot2, Rsl1, Mcc, Saa2, Ifi47, Icam1, Kng2, Pcp4l1, Slc38a2, Orm1, Tifa,
Phlda1, Prg4, Zfp36l1, Bcl3, Map2k3os, Pdzrn3, Arid5a, Wfdc17, Serpina3m, Zcwpw1, Litaf, Taf5, Slc30a5, Itih4, Ifit3, Arid5b, Csrnp1, Gpr21, Igfbp6, Zfp979, Hspb8, Snord118, Sult1c2, Tnip2, 2410024N13Rik,
Fam204a, S100a6, Lrg1, Snord14d, Mmp7, Slc17a2, Snora62, B3galt1, Snord14e, Cxcl13, Tiparp, Irgm2, Cd36, Lgals1, Or5w8, Mustn1, Gdap10, Isg20, Gatm, Ikzf5, Ptp4a1, Rragd, Ccl3, Mrgprb1, Or6a2,
Ddx19b, Semg1, Zfp534, Ribc1, Gm6578, Mid1, Stfa3, Inf2, Apcs, Or2ag17, Myd88, Irf2bp2, E2f8, Stat1, Ip6k2, Sh3bp2, Or10ad1c, Snord15a, Unc13b, Bach1, Esrrg, Or6c69c, Dpt, Socs3, Pramel50,
Snora7a, Lcn2, Clp1, Depp1, Serpina3h, Bhlhe40, Ccnl1, Btg2, Tppp, Zc3h12a, Il17ra, Hbq1a, Klf13, E330027M22Rik, Cyb5r2, Pparg, Arpin, Ctsc, Snx10, Rsad2, Ar, Cyp2a22, Or5w12, Dcpp2, Gata6,
Snord87, Slc13a5, Efna1, Snord16a, Cish, Cxcl1, Krtap6-7, Lrig1, Mt1, Slc17a8, Zfp40, Leap2, Apol7c, Magea14, Iigp1b, Snord42b, Creb3l2, Shroom1, Or51l4, Scn4a, Mt2, Gas6, Mucl2, Fabp5, Ypel2,
Onecut1, Slc41a1, Zranb3, Pfkfb3, Pnp2, Pdk4, Tekt5, Pex26, Defb4, Or6d15, Fv1, Or5h23, Mir344, Gbp11, Or4c106, Snora21, Ntf3, Spp1, Ddit3, Snord3a, Serpina7, Junb, Fam110c, Ier3, Nrp1,
Id3, Themis, Bcl6, Serpina12, Snord104, Pcm1, Nrp2, Serpina4-ps1, Ifi208, Nlrp1c-ps, Rnu5g, Casp8, Wee2, Klf6

Down-regulated or lower (235):
1700001J11Rik, 1700001K19Rik, 1810064F22Rik, 2900005J15Rik, 4930466F19Rik, 4930524B15Rik, 4933411K16Rik, 5730507C01Rik, 6430550D23Rik, 6430706D22Rik, 9130008F23Rik, A330023F24Rik, A730008H23Rik, Abcg5, Abcg8, Acmsd, Acsl4, Aldh1b1, Apba1, Arrdc3, Asic5, Asns, Atad3aos, Atcay, BC051665,
BC053393, Bcdin3d, Bcl9, Btbd16, C030034I22Rik, C2cd4a, Camk2b, Ccnf, Cd19, Cd209b, Cdip1, Cfap126, Cfap418, Chchd2l2, Ciart, Cited2, Clec2d, Clk1, Cox20, Cplx3, Cry2, Crygb, Cth, Ctsk, Cyp17a1,
Cyp1a1, Cyp1a2, Cyp2a5, Cyp2d37-ps, Cyp3a57, Cyp3a59, D5Ertd579e, Dbp, Ddit4, Defb1, Dhtkd1, Dio3, Gpt, Dqx1, Dusp1, Edc3, Eif4ebp3, Erlec1, Etnk2, Etnppl, F11, Fam227b, Fap, Fgf21, Frmpd1,
Fthl17f, G0s2, G6pc1, Gata3, Gls2, Glt1d1, Gm10404, Gm12592, Gm4956, Gm826, Gm8587, Gm9899, Gnmt, Got1, Gpr150, Gprin1, Gstt2, Gtf3c2, H3c15, Hal, Hsd17b6, Htatip2, Ifna2, Il22ra1, Insig1,
Iqcg, Kcnk5, Klf15, Mafa, Krt31, Krtap5-1, Lepr, Lpin1, Lpin2, Luc7l3, Mafb, Map2k6, Mfsd2a, Mir18, Mir192, Mir19b-1, Mir224, Mir29b-2, Mir29c, Mir378a, Mir532, Mir693, Mycn, Nedd4, Noct,
Nscme3l, Ntsr1, Odaph, Olfr100, Olfr242, Oog4, Or10d4b, Or10v9, Or14a256, Or14j2, Or1o2, Or1p1, Or2ak5, Or2d3, Or2y12, Or4a76, Or4a80, Or4c126, Or52e19b, Or52h2, Or5an10, Or5b109, Or5c1, Or5d18, Or5g23,
Or5g9, Or5p58, Or6b1, Or7d12-ps1, Or7e168, Or8k22, Or9g20, Otos, P2ry4, Pabpc6, Pdha2, Per1, Plk2, Ppargc1a, Ppp1r3c, Psg28, Rasgef1b, Rbm12b2, Rgs7bp, Rmdn1, Rnf39, Rsph1, Rtp3, Scn5a, Sec22c,
Selenbp2, Serpina9, Sertad3, Sesn2, Slc10a4-ps, Slc15a2, Slc15a4, Slc25a32, Slc35g1, Sat2, Slc44a5, Slc45a2, Slc46a3, Slc6a12, Slc7a2, Slco1a4, Smad7, Snai2, Snora20, Spata17, Spata2l, Spata31d1a, Sprr2b, Sult1d1, Sult1e1,
Sult6b1, Svs3b, Syt2, Tedc1, Teddm3, Tex24, Tex36, Tff3, Timm8a2, Tipin, Tmem25, Tmem86b, Tnp1, Tob1, Tob2, Trpd52l3, Tsc22d3, Tsku, Ube2u, Upp2, Usp2, Vmn1r174, Vmn1r19, Vmn1r33, Vmn1r58,
Vmn2r112, Vmn2r52, Vmn2r60, Vmn2r78, Zbtb25, Zfand4, Zfp286, Zfp763, Zfp931, Zscan12

Set: Stat3 Actvation of gene product mouse GSE21060 sample 3063
Study: GSE21060
